# GSE202434,GSE202438 8 V 14 TALAZOPARIB HUMAN

Organism: Homo sapiens
Source: Enrichr library RummaGEO DrugPerturbations 2025
Set type: genes differentially expressed after treatment with a drug or compound
Resource: https://rummageo.com/

Up-regulated or higher (655):
CDIP1 TMT1A RNF43 CYB561 NPTXR SLC2A3 NETO2 TECTA SYDE1 HLA-DPA1 HOXB7 PDE4A TXNRD3 JAG2 PABPC1 LGALS12 SMIM44 SBSPON P2RX5 RGS7 MTMR10 TJP3 KNDC1 ZNF574 RNF157
GNG2 TMEM98 IGFBP3 BRD4 TNFRSF1B PHF21B PLXNB3 INSM1 CALB2 TSNARE1 BRSK1 INSR MYOM3 CA12 SERPINA6 CP EMILIN2 CXCL14 CIITA SNRPN VASN NLGN2 FLNC TRIM15 SULT1C4
FBXO32 RTN4RL2 OBSCN NR5A2 CTHRC1 CD74 STEAP3 MTARC1 SERPINA5 MEGF8 EPCAM IL27RA DMPK ZFPM1 ZNF671 PRSS21 DBNDD1 KRT7 CHST10 TMEM94 ZNF385A HOXC5 SRGN PLEKHG4 RBMS3
SFRP5 VSIG10L SVIP GALP SLC1A7 C1QTNF7 GGT7 SRCIN1 SLC24A3 MEST CLDN10 LLGL2 DHX34 PRUNE2 PIM2 ANXA10 PLIN4 FASN FSD1 OAF SELPLG RRAGD NANOS1 NCAM1 DIRAS3
CRTC1 ARHGAP8 TMT1B CRISP3 RUNX3 TMEM63C AKTIP GALNT6 MYRFL SPTBN2 NRIP3 NUDT19 SMIM10 ATF5 CACNA2D4 EGR1 SLC29A2 RASD2 EVPL TRIM59 SERPINA3 ERVMER34-1 TBC1D3L KCNS3 MYO1D
SMIM3 HTR7 CNOT3 ACOT1 HOXB2 ALOX5AP C14orf132 TMEM229B OSBPL1A LARGE2 PRICKLE2 SLC12A8 ADAMTS12 FMNL1 COL14A1 GRK3 GCNT1 IPO4 ZDHHC11 FGF18 APCDD1L ZNF726 TUBB6 DTX3 HEYL
HBE1 TMEM178B ANO7 C10orf90 HAPLN1 RAB7B UCHL1 LSR COL1A1 CFH SEMA4F GIGYF1 CAMSAP3 CD22 FBXL16 TMEM184A PLCB4 NTF3 LIAT1 CREB3L3 PRSS16 SPECC1 ADGRB1 SMARCA4 PRKG2
DGKG CYP11A1 SCG2 SPINT1 FZD9 SOX12 ZYX MAP7D2 B3GAT1 CORO2B ZNF71 RERG MYBBP1A MRC2 TBX3 IRX5 GALNT9 ZNF329 CAMKV HOXC4 PDCD2L CLCN2 RAB34 BCAM HSPB8
EEF1A2 EDIL3 ID2 TM4SF4 AK4 RCOR2 GATA4 ADSS1 CLDN4 PCDHA4 MVK PRSS12 WIPF1 RARA RASL10B TRPV2 DNM1 SELENOP SLC6A9 DYNLL2 COQ8A LRFN1 DOK7 ELOVL2 ESRP2
SCAP SLC9A5 MGAT5B GLIS1 MBOAT7 L1CAM C4A GPRC5C SIX2 PCYOX1L MOGS ALPP SNAI1 ZCCHC24 CDKL4 GJA3 HOXB6 FAM20C NUP210 SCARB1 ZNF879 FOXP4 EPOP SSPN MACROH2A2
XYLB ABCA3 MPV17L DUSP2 OLFM1 FOS BRINP1 PCSK2 ERCC2 LOXL3 ALX4 SH3KBP1 LOC102724560 DNAH2 PALD1 TSC22D3 CXCL16 SIX3 CA9 OOEP PLXND1 MAP6 MAST3 GSK3A ADAMTS14
ACBD7 HYDIN CFAP91 NXN CISH VASH1 S1PR2 IRF2BP1 ATP1A3 COL6A1 RFLNB ANKRD6 CDK20 TLCD4 CAMK2B HOXB8 RAPGEFL1 LURAP1L CCDC180 NBEAL2 IRX3 DNAJC22 AXL ENO2 KBTBD11
B4GALNT3 SPATA4 PCED1B LMX1B MAPRE3 VCAM1 KIF12 DYSF SNURF GRIK4 C3 DOT1L SCRIB GNPDA1 CCN2 NPIPA2 PSEN2 BEGAIN OR2T8 RETREG1 GLDN SORCS2 LAIR2 EDARADD WWC1
EVL CCDC169 TBX15 SLC28A3 SEMA3B BMP7 SNAP25 RAB9B NREP P4HA2 MAN2B1 NACC1 DACT2 ANKLE1 LRFN3 ARHGEF1 RAB3A ICAM1 AK5 EBF4 TEX101 ADGRE2 TUBA1A UNC13D TYK2
CCDC3 USP2 ANTXR1 ZNF865 DCAF4 TNFAIP2 HLA-DRB5 BLMH TNN KCNQ2 ZCCHC18 STK33 PSAPL1 MAPKAPK3 PARVG PRKCZ CGREF1 PANX2 ADAMTS10 CEBPA ATF7IP2 GYG2 CYP4V2 MAP9 NDRG2
MAPK8IP1 ABLIM3 ASIC1 CACNG4 NOL4L COBL EPHB2 C3orf80 TSHZ2 SDC2 NRARP ADAMTS15 DAW1 CNNM1 FBXO17 TFR2 PLEKHG4B PDZD4 ADAMTSL4 M1AP CHMP4C DIO2 CHST2 PCOLCE2 SLC1A5
DDX43 HNRNPD COL5A3 ADORA1 ADGRL1 ANGPT4 CHI3L1 PTGS1 HTRA3 BCKDHA WSCD2 CDC42EP1 ADPRH GNG4 ANKRD13B FOXC2 LSP1 TMEM216 ADAM11 EVA1A MAGED4B LXN CST7 SARDH HPDL
KCNIP3 PTGFRN LRRC8E COL18A1 MUC1 C11orf21 CLUH MCOLN2 GXYLT2 STRA6 EPHB6 RAP1GAP ZNF883 SEMA7A EVI5L MGST1 CPZ ATRNL1 RGPD4 TRNP1 GPR27 SEMA3E MEIS3 ZNF415 PGAP1
FOXL2 MFGE8 CLDN2 HPCAL1 BHLHE41 ARHGEF25 SLC17A9 MAGEF1 KCNQ1 SLC22A17 SNX10 TBC1D3D LOC102724023 PKDCC HR CFI NR1H4 SYN1 SMPD3 PFKFB4 BEX3 CACNB1 CPA5 SLC43A3 HLA-DQB2
CHDH ZNF114 LYPD6B RORA SPEG HOXA2 QSOX1 ATP13A1 DMTN COL3A1 ASTL LTBP3 NT5DC2 SLC29A4 MLLT1 ITGA7 ADGRB2 SERPINA1 CADM4 CACNG6 MSI1 CYTH4 CAMKK1 NTS SAPCD2
TMC6 RGL3 SLC16A10 MANEAL GATA3 ATOH8 GLB1L2 HCN2 CPA1 IGFN1 KRABD3 INPP5J DHCR24 HSD11B2 B4GALNT4 PRND DOC2A TRIB3 CPA4 CPE TGFB1 TUBB2B SYT12 SGCE KIZ
MAG NFIX SERPINF1 NACAD FBRSL1 ANKRD18B TEAD2 ANPEP DMBT1 SEMA6B CMKLR1 MLLT3 WNT10B NOX3 MAGED4 PSMF1 LETM1 CPNE7 VWDE FHOD1 RIPOR3 MLC1 TSPAN18 HOXB9 HLA-DRB1
CIMIP2C PROSER3 LRRC56 JCAD CERS4 DHCR7 PPFIA4 POPDC3 VIM ASPNAT MAP2K7 MATN2 EN1 COPS3 GSAP DNAAF11 SLC6A8 WNK2 PACS2 CCDC33 C4B LIPE ATP8B4 RHOB CARD11
SEZ6L2 CDK18 GPR15 C1QTNF1 RYR1 DDIT4 FBXO25 MYRF SUSD3 REPS2 TMEM156 XKR5 ST3GAL5 ELMOD1 MLLT11 HLA-DRA TMEM179 ERICH5 PVR RASGRF2 TGFBI FOXO6 CLASP1 ATP6V0A4 MAPK8IP2
ZNF682 RARRES1 CYGB SCUBE1 TFPI CHST1 PRSS2 TMEM59L ZNF426 BICRA KHDRBS3 GAA DCDC2 HOXC8 RIN3 PNPLA3 BMP8B PDE1A BCL3 GSTT1 SLC27A2 GASK1B PIK3R2 PDLIM4 HOXA7
NTNG2 GABRE ICOSLG ACVR2B PBX1 GPSM1 TUB ZFP82 SRPX SEPTIN4 BRSK2 BDKRB2 AP1G2 ATP2A3 GTPBP3 ADGRG1 CCDC80 DMKN VIPR1 ZNF559 PROM1 MAPK13 CILP2 HOXA3 SCN5A
BNIP3 GOLGA8M ZNF853 CCDC102B RGS16

Down-regulated or lower (882):
DENND3, GPR173, NRCAM, LRRC8A, COPS8, ACVRL1, PCDHB12, CD68, TEX30, PCDHB7, PTGER1, MYEOV, MGLL, VSNL1, CD6, STK10, USP18, STPG1, SACK1A, CCDC150, SCEL, LDAF1, ARG2, ADRB2, HS3ST3B1,
RBKS, SIM1, PPP2R2C, PHEX, REXO2, DPP4, CA5B, KRT27, BEAN1, SOX13, MLIP, CYP2B6, BTBD16, AP1S3, HBEGF, JPH2, ARPC5, DRAM1, DKK3, PFKFB2, PTPRZ1, SLC22A15, IFI44, MMP28, FNDC4,
CCDC25, MEOX1, PTAFR, CA8, BICDL1, NOVA2, PROX1, SLURP2, SPINK5, C4BPB, BMP2, SERPINB5, BRINP2, ELAVL2, SLC17A5, B3GALT4, CD302, C4orf36, AKNAD1, FGR, GJB5, TMPRSS11A, MDGA1, DKK4, MEOX2,
FGL2, DNER, CCL5, ACO2, TMEM171, ZNF727, ITGA9, PIK3CG, POU3F1, PELI2, SLC26A7, TNNT3, GNGT2, S100P, SNX7, PDZK1IP1, GRK5, RHOD, POLG2, LGR6, COL6A2, ACOD1, APOBEC3G, AKR1E2, FRMD8,
SOX5, CPM, ABCA13, MTAP, H2BC21, C8orf48, POTEI, DCTN6, MAL2, TEK, GATA5, CLDN11, FBXL2, GLMP, CYP4F11, MAGEA3, EDAR, NIPAL3, HDAC9, HAS3, TNFAIP8, RPTN, LCE3E, TINAGL1, KRT6B,
IFNGR1, SLC48A1, ESM1, ADAMTS7, MIMS2, TP63, SULF1, CAVIN2, CSF2RB, MOB3B, HTR3C, CTSB, AMTN, COPS5, DHX58, PTK6, SRGAP2, BAALC, HLA-E, LGI4, MT1G, XKR9, FZD4, TCIM, GPR143,
PLCD3, SALL4, VSIG1, TRABD2B, PKIA, WNT16, AFAP1L2, SULT1B1, SLCO1B3-SLCO1B7, RGS20, CDH19, RNF170, CXCL12, SESN2, NTAN1, TBC1D2, ARHGAP30, PLAT, GIMAP5, IL36B, LGMN, FZD8, GPX3, PIR, PDZD2,
CROT, SRPX2, BBS12, DSG3, PLA2G2A, CEACAM1, SLC35F3, STN1, CFAP144, AGR2, FIRRM, PPP2R5B, CTSL, EHF, VEGFC, IQCK, ZNF341, METAP2, PDLIM3, PKP1, ERAP2, IL33R, DOC2B, RIGI, CES2,
RIPOR2, CASP10, SOWAHB, H2BC5, IFIH1, GIMAP7, BPGM, GALNT5, CFAP43, BUB1B-PAK6, MAGEA12, FAM43A, PPP1R3F, ADIRF, CLDN16, NUP62CL, HTR3E, TRIM6-TRIM34, SLC38A6, DOCK4, INPP1, SLC52A3, ECM1, BCR, IRF6,
BDNF, PDCD6, BCL10, MMRN2, AADAT, FBLN7, NFIA, ARK2C, SLC1A4, PCDHB14, ALDH4A1, SLC6A11, GJB3, NPRL3, NEK3, STK32B, PRRX1, HEPHL1, MPZ, PEAR1, TMEM35A, AIF1L, CACNB4, GLI3, CSMD2,
FMO4, IDO1, CCND2, OAS2, KPNA7, KCNK1, PRXL2A, GIMAP8, SLC16A14, MICOS10-NBL1, RSPO2, CALB1, IFIT3, LDB2, CD9, HTRA1, PRPF38B, GMPR, FGD5, TACSTD2, GPR39, SLC38A1, MZT1, TPTE, TNMD,
NGEF, MAN1A1, BLCAP, ZNF518B, WNT7A, DUSP4, PTPRT, GLYAT, CYB5R2, DEPP1, SOX21, CHAC1, ZNF785, CXCL1, LRATD1, SYPL1, ELF3, TPRG1L, RAB2A, GRPR, TTC9, CALCRL, NT5E, TRIOBP, CDH8,
IL1B, UBXN10, PLA2R1, DLX1, P2RY1, NDRG4, WASHC3, ANGPTL2, NRG2, RAB38, ZNF556, CD82, GUCY1A1, DCUN1D3, DUOXA2, PDE2A, ERCC5, TMCO4, SECTM1, IHH, C4orf33, PHETA2, CD8B2, CNRIP1, RGS2,
KCND3, HSD17B2, CD180, MEF2C, ENKUR, HHIP, VANGL2, ERG, GZMA, CAB39L, EPHA6, HTR1F, NPBWR1, ZNF572, PLCE1, CTSS, ROBO4, IGSF11, OVOL2, KDELR3, LPAR1, ZNF488, EFR3B, LOXL4, P2RY2,
AFAP1L1, IP6K3, NAP1L5, CD47, B2M, MX2, PPFIBP2, SFR1, PROCR, TNFSF13B, ATP1B3, NEK11, SYNE1, H2BC12, CHSY3, MMRN1, C1orf21, AMACR, GCNT3, CLCA2, BIVM, CPNE2, DNASE1L1, ARL6IP5, RABGAP1L,
ARHGAP20, FLII, ZFP3, GRHL3, RIBC2, CYP3A4, PIWIL1, PROKR1, KCNJ2, GNA15, TMBIM1, PYGB, CSPG4, NTRK2, OGDHL, IFI44L, NIPAL4, DHH, PCDH18, DRD2, SORBS2, ASAH1, SYT13, CD207, ARMCX2,
RIPK2, NMNAT1, QPCT, S1PR4, NMNAT2, RNF182, CHEK2, NRN1, PLXNA2, SYTL4, ICA1, MALL, FOXA2, GIMAP4, F11R, EFEMP1, UPF3A, CLDN1, DSC3, HOXB13, TANGO2, IFI27, ABI3, CMKLR2, PDE9A,
ZBTB32, SUSD2, PCDHGA10, HERC5, SPANXA2, ALS2CL, KRT24, CYP3A5, MGST2, IRAG2, IL18R1, FSCN1, KRT14, GM2A, ID1, C3orf70, LHX9, IGFL1, CSAG2, CHRDL1, UGT2A1, VSIR, CXCR4, NXPH3, IFIT1,
PTGER4, SPRYD3, GIMAP1, ANKUB1, SCNN1A, COL5A1, EPB41L1, SCGB1A1, SPINK1, RAB37, FAT2, PERP, WNT9A, DGKA, CYP3A7-CYP3A51P, CXCL10, TRIM21, MEDAG, FBLN1, AP1S2, ENDOU, SLCO1B3, H4C15, VSTM2A, ADAMTSL1,
CSF2RA, OSTN, TFF2, ST6GALNAC3, FAM50B, KCNN3, MPZL2, COL17A1, ZNF502, SDCBP, S1PR1, CTNNBIP1, PDGFB, TNFSF15, CSAG3, GLMN, CES1, IL16, BPIFC, ANXA8L1, ARPC2, NGF, C1orf94, MINDY4, SLC45A4,
TGFBR3, AUTS2, IFRD1, SLC44A5, ZBED2, FAM107A, PRDM6, CGNL1, CT83, RHBDF1, PYCARD, CLEC12B, PARM1, MICB, PSORS1C1, P4HA3, H2BC15, AKR1C3, NR3C2, DISP3, SHISA3, GJA5, AKR1C2, SHE, REXO5,
ZNF438, CTSH, SDC4, SDC1, CDKN2A, CORO2A, CAV2, SEC14L2, LCE5A, SLC47A1, HAND1, DENND2C, MAPK10, LY6D, MGP, KRT6A, RIMS1, C1GALT1C1, HERC6, CADM2, FSTL1, PTN, ACTA2, RAMP3, KLF14,
DOK5, SESN3, ATP6V1H, GPRC5B, GNA14, HEY1, MAOB, CXCL5, B3GNT7, TMEM40, ELAPOR1, TMEM204, SERPINE3, SLC37A2, SLC38A4, ST6GALNAC1, SOX15, KRT75, NCF4, USP51, CDH11, FOXO1, FYB1, CFH, TCN2,
CD59, APCDD1, SELENBP1, BARX2, SLFN5, MT1M, OASL, SDCCAG8, PTHLH, SLC4A11, SULT1A4, IER5, ABLIM2, TRIM29, CDH5, KCTD14, BTBD6, HES2, RNF19B, PCDH20, SNAI2, TFPI2, ADRB1, MRAP2, ADTRP,
RNF152, TENM4, SLC10A6, ARHGAP27, MPP3, LYPD2, COL22A1, KRT6C, CFAP161, OSTF1, GBGT1, PLK3, RHOJ, TFAP2C, LIMK2, NECTIN4, TLNRD1, CFAP54, IGSF22, CCIN, FERMT3, PHGDH, SPTSSB, KRT5, PPM1F,
GRB10, ZNF513, CARD6, TMEM255B, LGALS9, KCNMA1, FBXO7, TAF13, SCARA3, ECSCR, EFNB1, HOXA13, MAP4K5, FBP1, PLEKHH2, ATP6V1G1, EBF3, INTS6L, ALDH3A1, NECAP2, SPNS2, AKR1C1, ITGB2, LURAP1, GAS2L2,
MANBA, TMC5, RSAD2, PCDHGA11, CD70, FXYD3, LRFN5, RNF217, TRPV4, ABO, PECAM1, PLEKHG5, CDKL5, MAGED2, LUM, MYCT1, TNF, RORA, BCL2L1, TRIM69, MARCHF4, TNFSF9, SLCO1B1, CDPF1, LPAR6,
ST3GAL6, EGFLAM, HOXC11, ALOX15B, RGS12, NLRP1, TP73, GRIA1, DNAH3, PRR29, ARHGEF37, TPD52L1, SLC14A1, LZTS1, KYNU, SLAMF9, ARHGAP25, SATB1, FGFBP2, DUOXA1, SERPINB8, BORA, NHLH2, CCDC69, RIPK3,
LIX1, CYP24A1, KRT9, MX1, GPBAR1, APOD, SULT1E1, LETM2, FHDC1, LGR5, WARS1, TSPAN8, PCDH9, SYT17, RNASE1, H2AC6, BMX, CRNN, MST1R, CD55, ATG4A, PEDS1, SLC13A4, CES4A, CFLAR,
KIAA0040, ARL4D, HPGD, FLRT2, ADCY4, NUCB2, KLF5, CXorf49B, CDKN2C, MSLN, PCDHB10, CRACDL, PTGR1, FST, MTSS1, TNFRSF8, NUAK2, ANO1, CMPK2, CDSN, NCF2, SH3PXD2A, CDH6, TSPAN12, GIMAP1-GIMAP5,
DHRS9, GPR153, KLF4, TMC7, EPSTI1, ADAMTS1, TSPAN1, CLK4, FGFBP1, ITM2B, DBNDD2, PGBDF, C1orf115, CCDC90B, ADRA1D, KRT17, MAST4, PLAGL1, PAX7, KISS1, SPOCK3, SP6, MFAP3L, BATF2, PCDH11X,
GJB7, IL2RG, RAET1L, PLS3, CYP27C1, IL33, PDGFA, HS3ST1, OAS1, IER3, TSPAN15, ADAMTS17, IFIT2, LYPD3, LDHB, GGH, MOB3C, H2BC4, DNAI3, LYPD5, COL4A1, ARHGEF4, PLAU, ARHGDIB, PLEKHF2,
KYAT1, PI16, CAV1, ALDH1A1, POU2AF2, LYZ, AQP3, SHOX2, ATOSB, LDLRAD4, RAPGEF3, ASB9, H2AC4, LDHC, GRIP2, TIMP3, PCDH1, MFAP5, LRRC32, UBXN8, SH3RF2, SH3TC1, MGARP, STING1, GSDMC,
SPON2, SLC37A1, COL5A2, TRPM6, SYT15B, PRR15, PLCG2, RCSD1, RAD9B, OXTR, SDR16C5, NRG1, FOXJ1, POU2AF3, CXCL11, VAMP3, DSN1, TMEM59, NANOS3, ITGB4, GJB4, XAF1, ICAM2, GIMAP6, RAB11A,
TAF12, PTPRS, TSPAN2, PIK3IP1, MISP, AGMO, GKN2, GCNT2, CLU, MMP14, NPRL2, RGCC, ETS2, DUOX2, KCTD8, OTOGL, EFEMP2, LMO2, PTPRH, SNN, GSN, KCTD12, IL20RA, CSRP1, PCDHGB7,
PLPP5, RHBDL2, PMP22, ABCG1, IL13RA2, NSG1, LAMP3

Study: GSE202434, GSE202438
